Organism: Homo sapiens
Source: Enrichr library Drug Perturbations from GEO
Set type: genes differentially expressed after treatment with a drug or compound
Resource: http://www.ncbi.nlm.nih.gov/geo/

Up-regulated or higher (358):
ABCG2, ABHD2, ABTB2, ACAD8, ACOT2, ADCY9, ADM, ADRB1, AEN, AIRIM, AKAP1, AMD1, AMMECR1, ANKRD2, ANXA9, AREG, ARHGEF10L, ARHGEF18, ARHGEF26, ARMCX3, ARMCX6, ASB13, AXIN1, B3GNT3, BACE1,
BAG1, BATF, BCL11B, BCL6, BCR, BHLHE41, BIRC3, C14orf132, C3, CA12, CASP7, CAV1, CBFA2T3, CCDC68, CCDC86, CCDC88C, CCL2, CCN1, CCND1, CDC42EP1, CEBPB, CEMIP, CHAC1, CHML, CHST11,
CHST8, CHSY1, CISH, CITED1, COA7, CR2, CRISPLD2, CRKL, CXCL10, CXCL12, CXCL8, CYP1B1, CYP26A1, CYP27B1, CYP4F11, DAB2, DAPK2, DDX10, DDX21, DEPTOR, DHCR7, DHRS2, DHRS3, DIO1, DLEU1,
DNAJB9, DNMBP, E2F6, EDN2, EEF1AKMT3, EEIG1, EGR3, ELF1, ELOVL2, EN2, ENDOD1, ENPP2, ENTREP1, EPB41L3, EPHB3, FADS1, FAM216A, FARP1, FCGR2B, FCMR, FGD6, FHL2, FJX1, FKBP4, FLVCR2,
FOS, FOXC1, FST, FUT4, FZD7, GAB2, GAD1, GADD45B, GADD45G, GALNT4, GATA6, GEM, GEMIN4, GFOD1, GNA14, GPC1, GREB1, GRHL2, GRPEL1, HEG1, HERC5, HEY2, HK2, HLA-DRB1, HLA-DRB5,
HOMER2, HOXC10, HOXC11, HOXC13, HOXC4, HOXC5, HOXC6, HOXC8, HSPB8, IGFBP4, IL17RB, IL24, INHBB, INPP5F, IRS2, ITGA6, JADE1, JAK2, JARID2, KAT6B, KAZN, KCNF1, KCNK5, KDM4B, KIAA0040,
KLF4, KLHL21, KLRC1, KRT13, LAMC1, LOC100287590, LOC100510224, LOXL1, LRIG1, LRP5L, LYPD1, MAF, MAFF, MAK16, MAMLD1, MAN1C1, MANEA, MAP3K1, MAP6D1, MARCHF3, MAX, MCF2L-AS1, MDN1, MED13L, MED24,
MEIS1, MIEF1, MINDY1, MMRN2, MN1, MOCS3, MPPED2, MREG, MSMB, MYB, MYBBP1A, MYBL1, MYC, MYLK, NAV2, NCF2, NHERF1, NIP7, NLE1, NMRK1, NOP2, NPY1R, NR4A2, NR5A2, NRIP1,
NT5DC3, NUDT18, NXT1, OGFOD1, OLFML2A, OLFML3, OPN3, OR7E14P, OSTF1, P2RY2, PALM2AKAP2, PARD6B, PAX9, PDGFRL, PDLIM3, PDZK1, PELI2, PEX11A, PFKFB3, PGBD5, PGC, PGCKA1, PGR, PIM1, PITX1,
PLAAT3, PLAC1, PLAT, PLEKHO2, PMAIP1, PODXL, POLR1B, POLR1C, POLR1G, POP1, PPAN, PPIF, PPP1R12B, PPRC1, PRSS23, PRUNE1, PSTPIP2, PTGES, PTPRE, PUS1, RAB30, RAB31, RAB40C, RAI14, RARA,
RASGRP1, RASL10A, RBBP8, RCL1, REEP1, RET, RETREG1, RGS16, RHOBTB1, RHOBTB3, RNF144A, RPS6KA2, RRN3P2, RRS1, RUBCNL, SACS, SAG, SBNO2, SDC2, SEC14L2, SEMA3G, SERPINB9, SFMBT1, SGK1, SGK3,
SH2B2, SH3TC1, SHB, SIAH2, SIDT2, SIK1, SLC16A6, SLC19A2, SLC22A4, SLC22A5, SLC25A24, SLC25A28, SLC26A2, SLC29A3, SLC2A1, SLC38A12, SLC7A5, SLC7A6, SLK, SMAD7, SMOX, SNHG20, SNX24, SOCS1, SOS1,
SOX3, SPSB1, ST3GAL5, STC2, SULT2B1, SYBU, SYNE3, TAFAZZIN, TBKBP1, TBX2, TCF7L1, TDRD1, TFF1, TFF2, TGIF2, TIPARP, TLE3, TLN2, TLR5, TMEM268, TMPRSS3, TNS3, TOE1, TPBG, TPD52L1,
TRIM16, TSEN2, TSKU, TSPAN5, TUBA3D, TUBGCP3, TWF2, TWNK, TXLNG, UNC119, UPF1, URB2, USP36, UST, UTP25, VEGFA, VLDLR, VWF, WDR74, WFS1, WHRN, WNT4, WNT5B, WWC1, XYLT1,
ZMIZ1, ZNF107, ZNF185, ZNF239, ZNF324, ZNF551, ZNF552, ZNHIT6

Down-regulated or lower (242):
TMEM131L, TFAP2A, BCOR, RAB20, KLF5, ATF3, ARL4A, ZBTB10, SESN1, ZNF184, EFNA4, ZCCHC24, RPRM, KIF5B, LYN, NUAK2, ID1, BIK, TIGAR, RSRP1, CSRNP2, GNAI1, KCNJ3, PLEKHF2, MARK1,
PIGA, TUFT1, VEGFC, ARHGAP32, NEDD4, GPR87, CXCR4, CLCF1, ARHGAP5, SLCO4C1, GBP1, SCHIP1, ATP2B1, FAM13A, NEDD9, TGFB2, FAS, TRPS1, BBX, ID4, DIPK1A, TGFBI, CREB5, MKNK2, IFNGR1,
RNF39, NKX2-2, DIXDC1, ACTG2, SGMS1, TNFAIP8, SH3BP4, WEE1, HEY1, ITGB6, EPHA4, SERTAD3, WWTR1, CLDN1, CXADR, CDKN1B, PALS1, IRF6, KDM6B, RND3, SOX9, ARID5B, LIMA1, RIGI, ZNF85,
CDC42EP4, FZD2, ANXA1, TNFRSF11B, TRIB3, ID2, MYO1E, ARHGAP12, RAB9A, PARP8, EGLN3, DKK1, ITGB8, HCAR3, BRWD1, PLEKHO1, ACVR2A, VAV3, RGL1, HHEX, TOB2, AMOTL2, F2RL1, ZNF280D, CCN2,
PDP1, TRIB1, MEX3C, STON1, RND1, LMO3, CCSER2, MTCL1, TRIM38, STBD1, INSIG2, DUSP10, COBLL1, ID3, MISP, BLNK, C3orf52, MPZL2, LIMK2, HILPDA, ZNF217, EFNA1, HIVEP2, FERMT2, AMIGO2,
SAMD4A, FZD4, GNE, NR1D2, NAMPT, ACVR1, INTS6, TM4SF1, KCNN2, FBN2, KDM6A, DDIT4, SETD1B, FILIP1L, ARL4C, PPP1R12A, SLC17A5, TSC22D1, PLS1, TMEM140, PNRC1, JADE3, CCNG2, SOX2, TRIB2,
GMPR, RGCC, FAM110B, VPS37A, EDN1, LMO4, SEMA4C, KLF7, SIX1, RASL11B, CCNE2, ZMYM1, KLF6, KIF15, RIC8B, HIVEP1, RNF43, SOX4, IRX5, PIK3R3, ZFC3H1, SLC6A14, ZDHHC7, RWDD2A, CHD1,
PPP1R3C, CEBPD, ARHGEF2, GRB14, TRAF5, GADD45A, STK38L, SPRY1, GUSBP15, PLK2, KITLG, ZNF750, TRIM36, CDK17, PIK3IP1, PALMD, DSE, NAB1, C21orf91, GBP2, JUNB, CASP8AP2, SWAP70, PTGER4, EIF2AK3,
MIR22HG, VPS54, TBX3, DLX2, PPP1R15A, IER2, NR2F1, LINC00472, DUSP5, CALD1, CLDN4, TRIM45, CDO1, ITPRID2, RAB33B, GRAMD2B, GAS1, KLF3, NFRKB, SYTL2, CLDN9, GCNT1, ENC1, REL, CALHM2,
PAWR, SLC16A7, MID1IP1, TCIM, IFIT2, TGIF1, MMD, IFIT3, LPIN2, ACE2, ADGRG6, RFX7, ITGAV, GATA3, ERF, BTG2, ID2B

Gene list: estradiol DB00783 human GSE24592 sample 2732
Study: GSE24592
